Experiment: E2F6 KD HUMAN GSE50588 CREEDSID GENE 2807 DOWN
Species: Homo sapiens
Database: ChEA3 benchmark signatures
Content: genes that go down after a single transcription factor is knocked out, knocked down or overexpressed (GEO study)

Genes (275):
SAR1B, NPEPPS, VPS51, ZNF671, ANKRD46, PSORS1C1, CARD8, DCLK3, HEY1, TTC38, DNAJB9, PAPSS2, MAL, TIFA, CALU, MSX1, CWC22, RAB2B, USP24, RTN2, LANCL1, ZDHHC12, NCF2, TPTE2, COX7A2L,
ACKR3, HDHD2, RMDN3, SIRT1, RPRD2, FERMT3, SULT1A1, EIF2S3, TMA16, EHBP1, EXOC4, S100A10, TM7SF2, TMEM64, TSNAX, MARCHF7, RNPC3, CEP55, RXRA, FADS1, SLC4A7, TXNL1, SLC16A5, MTAP, IFI27L1,
TIMD4, GNA13, CCDC28B, ARSA, PTBP3, MVD, EOGT, GTF2H5, ATP2B1, SLCO2B1, SLC39A1, TATDN3, AIF1, PRRC1, FCRL2, IQCK, CRTAP, ENOPH1, ZNF691, ICAM1, ATOSA, KANSL3, ANLN, TRPV2, LY86,
TMEM33, NSMCE3, JMJD4, PLAAT2, XPR1, POC1B, EXOSC1, IFITM2, RGL1, WDR26, APPL2, IGLL1, SMAD3, FRAT2, PITPNB, NARS1, TMEM160, FUT4, CDKN1B, PTP4A3, CBY3, IRF4, NUMA1, RPL5, ZNF805,
MUTYH, SLMAP, NT5DC1, MYCBP, ZNF784, RRAS2, PALS1, BET1L, RHOH, LRRC57, LMBR1, NUB1, GUSB, SNORD100, EGR1, PRDM1, PCED1A, QTRT2, PRC1, PHLPP2, DYRK3, NTAQ1, ATOSB, PICALM, ESAM,
TBX19, ZNF823, TENT5C, ITGA4, DEXI, MED19, OSTC, ESRRA, ANXA3, RAB1A, HMGCS1, MMUT, ADA2, RCSD1, FTH1P3, SNORA12, EVI2A, SGSH, TRADD, IDH1, COPS2, HCST, CLOCK, CCN2, TMED7,
HOTTIP, TIMP1, RTN3, ZNHIT2, PIGV, CPS1, FBXW5, CCDC69, LRRC20, SLC25A36, CLDND1, FGL2, STING1, IL27RA, ATP11B, HELLS, TAF5L, PMPCA, TBC1D10C, SKP2, HYLS1, TMEM185B, ZNF146, MYL2, RTN4,
NACA4P, ARHGAP9, NIBAN2, VTA1, SERP1, ZNF32, MCEE, CMTM3, RHOBTB3, TOMM70, UHMK1, FRYL, NRSN2, HNRNPA3, B4GALT2, TNFRSF14, NUDT1, SLAMF1, PPP2R3C, RIMKLB, CORO7, PBX3, DCAF8, ABHD14A, NCOA3,
PCTP, ATP2A3, PRKCB, CCDC126, TPGS2, IFT74, NEUROG2, SQLE, WSB2, FADD, ZNF75A, CCDC27, SLC35A3, MSMO1, BAX, SNORA33, CTSC, BTLA, TBK1, NETO2, FIG4, PPIC, GPAA1, MAP3K3, ALDH1B1,
RABGAP1, RAD54L2, NABP1, PPM1A, ACACA, VCAM1, IRAK4, YWHAH, SENP2, PYGB, CDC42SE2, TSC22D3, GSR, VAMP5, POLR3G, HSP90B1, FABP4, KDM5B, CCT4, SLC25A43, LPAR1, HAVCR2, ACSS2, RAB29, MOB2,
FAM217B, SMAD5, AFF4, ODAD3, ADGRE1, ITPRIPL2, ETS1, TYROBP, KIFAP3, AP3M2, OXTR, ACTR5, CCL17, ANG, UNC93B1, FAT1, BRD7, NQO1, VAV1, AMER1, ERMP1, BHLHE22, FZD6, MOXD1, TSPAN3
